# Paternally 10 Peg10 Jeg3 GSE66304 1

Organism: Homo sapiens
Source: Enrichr library RNAseq Automatic GEO Signatures Human
Set type: genes differentially expressed between conditions of a GEO RNA-seq study

Up-regulated or higher (250):
ACAN ACER2 ADAMTS1 ADIPOR1 ADM AFAP1L1 AL513523.1 AL513523.2 ALAS1 ANGPT4 APOBR APOL2 APOL6 AQP2 ARF4 ATOSB ATXN7 AVPI1 BLNK BTG2 BTG3 C1QTNF6 C2orf72 CASP7 CCNE1
CCR7 CD274 CDC23 CDH5 CDKN1B CEACAM1 CEP85 CGA CGB3 CGB5 CGB7 CGB8 CHSY1 CKMT1A CKMT1B CLDN4 CLEC1A COQ10B COX7C CPOX CRIP2 CRISPLD2 CRYBG1 CSGALNACT1 CT47A11
CTH CYP11A1 DAZAP2 DDIT4 DIO2 DNAJB11 DRAM1 DUOX1 DUOXA1 DUSP1 DUSP13B DUSP3 DUSP8 DUSP9 DYSF EAF1 EBI3 ECM1 EDEM1 EEIG2 EGR1 EIF2B2 ELOVL7 ENG ERBB3
ERVFRD-1 ETV5 F3 FAM107B FAM120A FGF18 FGFR3 FHDC1 FICD FMNL1 FOS FOSB FOSL2 FSTL3 GAB2 GBP3 GCM1 GDF15 GOLGA3 GPLD1 GPR137C GPR157 GPR32 GRAMD2B GRM4
GSAP H2AC25 H2AC6 H2BC20P H2BC5 HES1 HEXIM1 HFE HK1 HSD11B2 HSD17B1 HSD3B1 HSPB8 HTRA4 IER3IP1 IGSF8 IL15RA IL2RB IL3RA INSL4 IRF1 ITPRIP KCNE3 KLF10 KLF13
KLF4 KLHL42 LAIR2 LATS2 LPCAT1 LRP8 LTAP1 LYPD3 MACIR MANF MAP3K8 MAPK4 MBD2 MCAM MGAT5B MICAL2 MMP15 MNMIP1 MTHFD2 MTMR11 MTMR4 MVP MXD1 MYO1E NCMAP
NDRG2 NMNAT2 NR4A1 NR4A2 NR4A3 NTF4 OAF OPN3 OR2B6 OSGIN1 OVOL1 PAK3 PDCD4 PDIA3 PER1 PGCKA1 PGF PIP4P2 PLEKHA2 PLEKHA6 PLIN2 PLPP5 PLTP PPCS PPFIA3
PPIC PPP1R3D PRRG4 PSMB10 PTP4A2 RALB RDH11 RELL1 RNF145 RNF223 RP11-64B16.2 RRM2 S100P SAR1B SASH1 SAT1 SCN8A SDC1 SEC24D SEC31A SEMA7A SEPTIN3 SERTAD2 SGK1 SH3TC1
SLC15A3 SLC16A3 SLC20A1 SLC22A11 SLC22A31 SLC25A20 SLC6A3 SLCO4A1 SMIM11B SNAI1 SPARC SPHK1 SPIRE2 SPOP SPRY2 SPRY4 SRPRA ST3GAL1 SYDE1 SYNJ1 TCL1B TENT5C TEX14 TFCP2L1 TFRC
TGFB1 TINCR TLE6 TLR3 TMED7-TICAM2 TMEM39A TNFAIP3 TPPP3 TREML2 TRIB1 TULP3 UBALD2 UBC UGCG UNC13D USP43 VSIR WIPF1 WNT10B YRDC ZDHHC1 ZDHHC14 ZFP36L2 ZNF341 ZNF703

Down-regulated or lower (250):
ABCC5, ABLIM1, AC012501.3, ACBD7, ACER3, ACP6, ADAM22, ADAMTS9, AGPAT3, AKAP1, ALPK3, ALPL, AMER1, AMIGO1, AMOT, ANGPTL2, APLP2, ARCN1, ARHGAP35, ARHGAP44, ATP1A1, ATP6V0D1, AVEN, B4GALNT4, BASP1,
BEND7, BSPRY, C1orf105, C6orf132, CACNA1D, CADM1, CARMIL2, CASK, CAV1, CBFB, CCDC88C, CCND1, CCNI2, CDK14, CDK18, CELF2, CELSR2, CGN, CLSTN3, CNPY4, COL12A1, COL4A5, COLEC12, COPZ1, COQ9,
COXFA4, CRACD, CRLS1, CRTAP, CRYAB, CT47A12, CYP2F2P, CYP2S1, DBN1, DBNDD1, DBNDD2, DCP1A, DDAH1, DENND5A, DLC1, DNAJC6, DNMT3B, DOCK8, EIF4H, EMILIN2, EMP2, ENC1, EPHA4, ERC1, ERMP1,
ETS2, EVL, F2R, FABP5, FBN2, FBXL7, FHL1, FITM2, FOXK1, FOXN3, FOXO1, FRAS1, FRMPD2, FSD1, FZD4, GLE1, GLUL, GNAZ, GNG12, GREB1L, GTF2H2C_2, HAND1, HAVCR1, HEG1, HEPH,
HIP1, IGF2, ISX, ITGA2, ITM2A, ITM2C, JCAD, JPH2, KANK4, KCNK5, KCNS3, KITLG, L1CAM, LAYN, LDLRAD3, LINC02210, LRATD1, LRP2, LYPD6, MAGEE1, MARCKS, MARCKSL1, MCU, MDC1, MED28,
METTL26, MEX3A, MEX3C, MICB, MOCS1, MT1X, MTHFD1, MYL11, MYLK3, MYO5B, MYO7A, MYOZ1, NAV2, NID1, NLRP7, NOTCH2, NOTCH2NLA, NPPB, NPR2, NT5C3B, NUAK1, NUDCD3, NUDT3, NXPE3, ODAM,
OGDHL, P2RY6, PDGFRA, PDGFRB, PDIA5, PDPR, PEG10, PHKA2, PICALM, PIGC, PLEKHB2, PLEKHH1, PLXNA2, PMEL, PMP22, PODXL, PPT1, PRPS1, PRRT4, PRSS12, PSAPL1, PTTG1IP, RAB29, RASGEF1B, RASSF2,
RCAN1, RIMS3, RIPOR1, RNASET2, RP11-353N4.5, RP5-862P8.2, RUNX1, SALL2, SALL4, SAMHD1, SEMA6A, SEPTIN6, SFRP1, SGPL1, SH3RF2, SHQ1, SLAIN1, SLC12A3, SLC12A7, SLC19A3, SLC28A3, SLC2A14, SLC35D4, SLC4A8, SLC7A6,
SLC7A7, SLC9A7, SLPI, SMARCC1, SMIM11, SMTNL2, SORD, SPTAN1, SPTBN1, SRD5A3, ST3GAL5, ST6GAL1, STAG3, STC1, STEAP3, STIM1, STON2, STXBP6, SVEP1, SYNPO2L, TACSTD2, TAGLN, TBC1D24, TEKT5, TGOLN2,
TMEM139, TMEM164, TMSB4X, TNNT2, TRERF1, TRIM2, TRPM6, TSPAN15, TUBA1B, TUBB6, UBAC2, UBE2D3, UBE2D4, UBE2G1, UNC13B, USP13, USP18, VANGL2, WSB2, YWHAQ, ZC4H2, ZNF318, ZNF32, ZNF641, ZNF740

Study: GSE66304
